Organism: Homo sapiens
Source: Enrichr library LINCS L1000 Chem Pert
Set type: genes differentially expressed after treatment with a drug or compound
Resource: https://clue.io/

Up-regulated or higher (187):
AAK1, AASS, ABCA5, ABCF2, ADAM11, ADAMTS7, ADCYAP1, AK2, AKR1B1, ALDH18A1, AMACR, AMDHD2, ANGPTL2, ANKRD10, ANKRD17, ANXA11, ANXA4, APOE, APPBP2, AQP1, ARG2, ARHGAP33, ARHGAP35, ARID5B, ARRB2,
ART1, ATAD3A, ATP11A, ATP1A1, ATP2B1, ATP5F1D, ATP6V1C1, ATXN7L1, BAG4, BAP1, BCL7C, BHLHE40, BIRC5, BTN2A2, C11orf71, C1orf116, C6orf62, CALU, CAPN10, CARMIL1, CBX3, CCDC59, CCL18, CCL25, CCND2,
CD28, CD4, CD44, CDC20, CDC25C, CDC40, CDC42BPA, CDC42EP2, CDK11A, CDK5R1, CDKN1C, CENPF, CEP104, CERS4, CFH, CHD7, CHD8, CLCN7, CLDN7, COPZ2, COQ8A, CTRL, CYTH1, DGCR11, DHRS7,
DMTF1, DNAAF2, DR1, DSN1, DTX2, DUSP5, DYRK2, DYSF, ECH1, EGFR, EHD2, EI24, EIF1AX, EIF2S2, EIF4B, ELAVL1, ELF5, EMC7, EN1, EPS8L1, ETV2, FAM149B1, FAM174C, FDFT1, FGA,
FGF5, FGFR1, FMO2, FOXC2, FOXF1, FZD3, GABRB3, GALNS, GGA2, GLRX3, GNAT1, GPR107, GPR22, GREM2, GTF2E2, GULP1, GYPA, GZMA, H2BC4, HEMK1, HFE, HNF4G, HNRNPAB, HOMER2, IFNA2,
INKA2, ITGB1, ITGB3BP, JPT2, KAT7, KCNK1, KHDRBS3, KIF5C, LAMA2, LAP3, LMCD1, LMO4, MATR3, MBNL1, MBOAT7, MPC2, MPIG6B, MYOZ2, NABP1, NCAPD3, NOS3, NOSIP, NOX4, ODR4, OSGIN1,
P4HA2, PAN2, PDGFRL, PHKB, PIGB, PKP3, PNP, PRCP, PRDX1, PRKAR1B, PRY, PTPRF, PWP1, RAC2, RAD50, RALA, RASL12, RBM10, REG1CP, REX1BD, SH3BP5, SLC35A1, SMNDC1, SNX6, SPAG7,
SYK, SZRD1, TAF1A, THEMIS2, TIMP2, TMEM97, TSKU, UGCG, UTP14A, WASHC3, XBP1, XPNPEP1

Down-regulated or lower (115):
ACTL7A, AJAP1, AKR1C1, ALDOA, ASB8, ATP8B2, BMAL1, BNIP3, CASP3, CCNH, CDHR1, CENPC, CHIC2, CLEC1B, CLOCK, COPB2, CPA4, CRYBB1, CUL4B, CYP2W1, DAXX, DENR, DHRS2, DPT, EBP,
EDA2R, EML3, EPS8L2, ERC2, FAM135A, FAM50A, FBLN2, FBXO11, FH, FXYD7, FZD7, FZD9, GABRR2, GFRA3, GLRX, GNG11, GRID2, GULP1, HBS1L, HHEX, IDUA, IFT81, IGHM, IL12A, IL17RC,
INF2, ING1, ITGB3, KRT19P2, LHX1, MAP4K5, NAV2, NPEPL1, NQO2, OGT, OR7C1, PKLR, PLP1, PLSCR2, PLXDC1, PLXNA1, PLXNB1, PNLIPRP1, PNOC, PPP1R14B, PPP1R9A, PRX, PSMC6, PSMD2, PUM2,
REEP4, RFPL2, RFX1, RGS5, RPA1, RPL18, RREB1, RRP8, RUVBL1, SERPINB13, SIKE1, SLC22A1, SLC29A1, SLC30A10, SLC38A6, SLC38A7, SLC3A2, SOD2, SOX11, SPINK2, SPN, SRC, SSTR3, STAT5B, SYNRG,
TALDO1, TANC2, TIMM22, WWOX, XK, ZNF783, ZNF79, ZNF83, ZNHIT2, ZNHIT3, ZNHIT6, ZSCAN12, ZSCAN16, ZYX, ZZEF1

Gene list: CPC006 RMUGS 6H-narciclasine-10.0
